# LJP006 MCF10A 24H-A443654-1.11

Organism: Homo sapiens
Source: Enrichr library LINCS L1000 Chem Pert
Set type: genes differentially expressed after treatment with a drug or compound
Resource: https://clue.io/

Up-regulated or higher (146):
A2M, ACKR3, ACSF2, ADM, ALDH2, ANGPTL2, ANKRD10, APLP2, APOD, APPBP2, ARPP19, ATP6V0D1, ATXN1, BCAM, BMP2, BNIP3L, BRD4, C1QL1, CCL8, CCN3, CD99, CDKN1A, CDKN1B, CDR2L, CES1,
CSNK1D, DDIT3, DEFB1, DNAJB2, DNAJB6, DNAJC6, DVL3, EAPP, ENO2, ERBB4, F13A1, FABP4, FAM110B, FAM117A, FAXDC2, FEZ1, FGFR1, FGFR4, FHL1, FOLR1, GAB2, GABARAPL1, GADD45A, GADD45B, GATA3,
GOLGA8H, GPM6B, GPNMB, GPX3, GRAMD2B, GSDMB, GSTM3, H1-2, H2BC12, HMOX1, HSPA2, HSPA6, IER5, IFRD1, IKBKB, IL17RB, INSIG2, JAM2, KLHL21, KLHL24, LIN37, MAFB, MAP1LC3B, MAP3K7CL, MAP3K8,
MGLL, MINK1, MMD, MT1F, MXRA5, NCAM1, NID1, NISCH, NOX4, NUPR1, PCK1, PEG10, PELI2, PGF, PLA2G15, PLEKHF2, PLPP3, PLPPR4, PLXNB2, PMAIP1, PNMA1, PRKAR2B, PROM1, RAB33A, RAP1GAP2,
RASSF2, RGCC, RIOK3, RNMT, RORA, RSL1D1, RTN3, SAT1, SCG5, SCGB2A2, SELENOP, SERINC1, SERPINB2, SESN1, SGCE, SIRPA, SLC1A3, SLC5A3, SLC7A7, SLC7A8, SMAD7, SORBS1, SOX4, SPAG4, SPEN,
SRRM2, SST, TCF4, TFAP2A, TLE1, TMOD1, TNFAIP8, TNS1, TPP1, TRD, TSC22D3, TSPAN12, TSPAN7, TUBB2A, UBXN4, VCAM1, VGLL4, WNK1, XIST, YPEL5, ZNF91

Down-regulated or lower (112):
- CCT7 (chaperonin containing TCP1 subunit 7)
- PUS7 (pseudouridine synthase 7)
- FH (fumarate hydratase)
- KIF20A (kinesin family member 20A)
- STUB1 (STIP1 homology and U-box containing protein 1)
- CCN1 (cellular communication network factor 1)
- SRI (sorcin)
- ENOSF1 (enolase superfamily member 1)
- RGS2 (regulator of G protein signaling 2)
- LTF (lactotransferrin)
- COQ2 (coenzyme Q2, polyprenyltransferase)
- MYCBP (MYC binding protein)
- PWP1 (PWP1 homolog, endonuclein)
- PRMT1 (protein arginine methyltransferase 1)
- TPMT (thiopurine S-methyltransferase)
- NOLC1 (nucleolar and coiled-body phosphoprotein 1)
- COTL1 (coactosin like F-actin binding protein 1)
- KRT18 (keratin 18)
- TPRKB (TP53RK binding protein)
- ITGA6 (integrin subunit alpha 6)
- ARPC1B (actin related protein 2/3 complex subunit 1B)
- SNRPF (small nuclear ribonucleoprotein polypeptide F)
- ODC1 (ornithine decarboxylase 1)
- S100P (S100 calcium binding protein P)
- AXL (AXL receptor tyrosine kinase)
- CHMP4A (charged multivesicular body protein 4A)
- SNRPE (small nuclear ribonucleoprotein polypeptide E)
- CAST (calpastatin)
- RPL27A (ribosomal protein L27a)
- MAD2L1 (mitotic arrest deficient 2 like 1)
- MTRR (5-methyltetrahydrofolate-homocysteine methyltransferase reductase)
- MALL (mal, T cell differentiation protein like)
- AURKA (aurora kinase A)
- NHP2 (NHP2 ribonucleoprotein)
- ABCE1 (ATP binding cassette subfamily E member 1)
- RPL38 (ribosomal protein L38)
- SORD (sorbitol dehydrogenase)
- PAICS (phosphoribosylaminoimidazole carboxylase and phosphoribosylaminoimidazolesuccinocarboxamide synthase)
- WDR77 (WD repeat domain 77)
- TUSC3 (tumor suppressor candidate 3)
- RANBP1 (RAN binding protein 1)
- PUM3 (pumilio RNA binding family member 3)
- ANXA7 (annexin A7)
- HSPD1 (heat shock protein family D (Hsp60) member 1)
- SERPINE1 (serpin family E member 1)
- GALE (UDP-galactose-4-epimerase)
- TUBB (tubulin beta class I)
- LDHB (lactate dehydrogenase B)
- PPIB (peptidylprolyl isomerase B)
- TSPAN13 (tetraspanin 13)
- FOCAD (focadhesin)
- SDF2L1 (stromal cell derived factor 2 like 1)
- GTF2A2 (general transcription factor IIA subunit 2)
- ID1 (inhibitor of DNA binding 1)
- PSMG1 (proteasome assembly chaperone 1)
- ME2 (malic enzyme 2)
- RPL37A (ribosomal protein L37a)
- GART (phosphoribosylglycinamide formyltransferase, phosphoribosylglycinamide synthetase, phosphoribosylaminoimidazole synthetase)
- RASA1 (RAS p21 protein activator 1)
- UCHL5 (ubiquitin C-terminal hydrolase L5)
- HPRT1 (hypoxanthine phosphoribosyltransferase 1)
- RPS11 (ribosomal protein S11)
- TGFBR2 (transforming growth factor beta receptor 2)
- NIT2 (nitrilase family member 2)
- ALCAM (activated leukocyte cell adhesion molecule)
- PHLDA1 (pleckstrin homology like domain family A member 1)
- RRS1 (regulator of ribosome synthesis 1)
- ABCC4 (ATP binding cassette subfamily C member 4 (PEL blood group))
- EIF5A (eukaryotic translation initiation factor 5A)
- UAP1 (UDP-N-acetylglucosamine pyrophosphorylase 1)
- RPP40 (ribonuclease P/MRP subunit p40)
- ELAVL1 (ELAV like RNA binding protein 1)
- CYCS (cytochrome c, somatic)
- PSMD4 (proteasome 26S subunit ubiquitin receptor, non-ATPase 4)
- FKBP11 (FKBP prolyl isomerase 11)
- LBR (lamin B receptor)
- LXN (latexin)
- SRSF7 (serine and arginine rich splicing factor 7)
- MPHOSPH6 (M-phase phosphoprotein 6)
- RRM2 (ribonucleotide reductase regulatory subunit M2)
- CCNA2 (cyclin A2)
- TSPAN8 (tetraspanin 8)
- ZDHHC6 (zDHHC palmitoyltransferase 6)
- FABP5 (fatty acid binding protein 5)
- TRIP13 (thyroid hormone receptor interactor 13)
- DESI1 (desumoylating isopeptidase 1)
- SLPI (secretory leukocyte peptidase inhibitor)
- DCTD (dCMP deaminase)
- ELOVL6 (ELOVL fatty acid elongase 6)
- OLFM4 (olfactomedin 4)
- COL1A1 (collagen type I alpha 1 chain)
- EMG1 (EMG1 N1-specific pseudouridine methyltransferase)
- SRM (spermidine synthase)
- PFKP (phosphofructokinase, platelet)
- EEF1E1 (eukaryotic translation elongation factor 1 epsilon 1)
- PSMA7 (proteasome 20S subunit alpha 7)
- NME1 (NME/NM23 nucleoside diphosphate kinase 1)
- BLMH (bleomycin hydrolase)
- NDUFS6 (NADH:ubiquinone oxidoreductase subunit S6)
- ETS2 (ETS proto-oncogene 2, transcription factor)
- POLR1E (RNA polymerase I subunit E)
- BAG2 (BAG cochaperone 2)
- SLIRP (SRA stem-loop interacting RNA binding protein)
- CDC20 (cell division cycle 20)
- CSE1L (chromosome segregation 1 like)
- KIF14 (kinesin family member 14)
- NOP16 (NOP16 nucleolar protein)
- UQCRC2 (ubiquinol-cytochrome c reductase core protein 2)
- GINS2 (GINS complex subunit 2)
- JADE2 (jade family PHD finger 2)
- DIMT1 (DIM1 rRNA methyltransferase and ribosome maturation factor)
- ANP32E (acidic nuclear phosphoprotein 32 family member E)
